# BRD-K52163391_NCGC00165208-01_MCF7_24.0_h_10.0_um

Organism: Homo sapiens
Source: Harmonizome dataset LINCS L1000 CMAP Signatures of Differentially Expressed Genes for Small Molecules
Set type: small molecule perturbation
Association: gene-small molecule associations by differential expression of gene following small molecule perturbation
Measurement: gene expression by L1000 assay

Increased expression (94):
1060P11.3, ROBO1, KLHL9, RAP2A, GCLC, JAG1, H2AC6, CD9, MMP12, IFI27, PCK1, TSPAN12, SST, REG1B, ALB, PRUNE2, HILPDA, SAT1, EPHB2, SCG5, IGFBP5, CTH, NPTX2, ADGRG2, SNAI2,
CHD7, LRP4, MTSS1, DDIT4, FAM117A, TGFB2, CDO1, ITM2C, NRCAM, DPEP1, UGT2B17, GPX2, TXNRD1, PCSK1, AKR1B10, RBP1, TSKU, MMP10, ORC1, OLFM4, ISG15, ALDOB, NOX1, AGT, FZD5,
LEFTY1, COMP, MMD, APOC3, XIST, REG3A, IGFBP2, FTH1, PTPRD, PSAT1, LGALS1, BIK, HBD, IFITM1, CCND2, PLA2G2A, DICER1, RGS13, SRGN, TRAF5, CLCA1, PPBP, DKK3, PCCA, COL11A1,
RCBTB2, CADM1, KRT20, ELMO1, ATP1B1, H2BC21, TGFBI, COL4A5, DEFA6, PBXIP1, DEFA5, LYPD1, FABP1, NDRG1, ACKR3, DAAM1, DACH1, MMP3, SYT1

Decreased expression (97):
ACAT1, ADAMTS1, ADCY1, AKAP7, ANK3, ANXA3, APOD, ATAD2, B4GALT1, BBOX1, BHLHE41, CCL19, CCL8, CCN1, CCN3, CCNA2, CCND1, CD59, CD81, CDC45, CHPT1, COCH, CRYAB, CTSD, CTTN,
CXCL12, CXCL14, DCK, DEFB1, DNAJC9, EGR1, EGR3, EIF4B, FGF13, FHL2, FMO2, FXYD3, GABRP, HOXC6, ICAM3, IER3, IFRD2, IMPA2, JADE2, KLF4, KRT17, KRT6B, LDLR, LMNB1, LTF,
MCM5, MLPH, MUC1, MYBPC1, NFIB, NME4, OSBPL1A, PARP2, PBK, PCLAF, PKP1, PLAC8, PLIN1, PLK1, POLE2, POSTN, PPIF, PRC1, PROM1, PRSS23, RCAN1, RPS11, RRM1, SFN, SFRP1,
SFTPA2, SFTPB, SLC20A1, SLC2A4RG, SLC6A14, SMPDL3A, SORBS3, SPATS2L, SPDEF, SPINK5, STMN1, TACSTD2, TCN1, TFAP2B, TGFBR3, TLK2, TM4SF1, TNFAIP6, TSPAN4, UBE2C, XBP1, ZNF512B
